CPC013 HCC515 6H-s1022-10.0
Homo sapiens, Enrichr library LINCS L1000 Chem Pert

Set type: genes differentially expressed after treatment with a drug or compound
Resource: https://clue.io/

Up-regulated or higher (60):
ABCC6, ABI2, ABI3BP, ACTL6B, ADGRB1, AFM, ALDH6A1, ANXA2P2, AP3S2, APEH, ARID4A, ARID4B, ARMH3, ATP6V0E1, ATP9B, B4GALT1, BAHD1, BEND5, BLNK, BLOC1S1, C2orf72, C6orf62, CASP10, CCNA2, CCND2,
CCNH, CDH2, CENPC, CRYGA, CRYGB, CTRB2, CYP2A7, DTL, DUSP3, FAM50A, FCER1G, FGA, GATA3, GNAQ, GNL3L, HDC, HES1, HESX1, MMP1, NPBWR2, NXT1, POLR1HASP, PTK2B, SHB, STX1A,
WASHC3, XPNPEP2, ZNF839, ZNHIT1, ZNHIT2, ZNRF4, ZP2, ZPBP, ZRSR2, ZSCAN12

Down-regulated or lower (56):
- TCFL5 (transcription factor like 5)
- BCKDK (branched chain keto acid dehydrogenase kinase)
- LPCAT4 (lysophosphatidylcholine acyltransferase 4)
- ATF1 (activating transcription factor 1)
- INPP5D (inositol polyphosphate-5-phosphatase D)
- DMWD (DM1 locus, WD repeat containing)
- CUL9 (cullin 9)
- PPP1R14B (protein phosphatase 1 regulatory inhibitor subunit 14B)
- ALOX5AP (arachidonate 5-lipoxygenase activating protein)
- EIF5A (eukaryotic translation initiation factor 5A)
- RFC2 (replication factor C subunit 2)
- EPOR (erythropoietin receptor)
- ELOVL6 (ELOVL fatty acid elongase 6)
- MTMR2 (myotubularin related protein 2)
- FAM153A (family with sequence similarity 153 member A)
- ID4 (inhibitor of DNA binding 4)
- ARL2BP (ARF like GTPase 2 binding protein)
- PTPN22 (protein tyrosine phosphatase non-receptor type 22)
- CTNNA1 (catenin alpha 1)
- HAVCR1 (hepatitis A virus cellular receptor 1)
- DRAM1 (DNA damage regulated autophagy modulator 1)
- CRISP1 (cysteine rich secretory protein 1)
- IFT81 (intraflagellar transport 81)
- BBS10 (Bardet-Biedl syndrome 10)
- CXCR5 (C-X-C motif chemokine receptor 5)
- NQO2 (N-ribosyldihydronicotinamide:quinone dehydrogenase 2)
- KLK13 (kallikrein related peptidase 13)
- KLHL22 (kelch like family member 22)
- ID3 (inhibitor of DNA binding 3)
- KAT8 (lysine acetyltransferase 8)
- BNIP3 (BCL2 interacting protein 3)
- HCG4B (HLA complex group 4B)
- BATF (basic leucine zipper ATF-like transcription factor)
- CYP51A1 (cytochrome P450 family 51 subfamily A member 1)
- EHBP1 (EH domain binding protein 1)
- APBA1 (amyloid beta precursor protein binding family A member 1)
- DTNA (dystrobrevin alpha)
- DLEC1 (DLEC1 cilia and flagella associated protein)
- NPAS2 (neuronal PAS domain protein 2)
- CPNE6 (copine 6)
- BEX4 (brain expressed X-linked 4)
- LPAR2 (lysophosphatidic acid receptor 2)
- NSUN6 (NOP2/Sun RNA methyltransferase 6)
- CNOT4 (CCR4-NOT transcription complex subunit 4)
- COPS7B (COP9 signalosome subunit 7B)
- CRTAP (cartilage associated protein)
- PTPN2 (protein tyrosine phosphatase non-receptor type 2)
- DPY19L2P2 (DPY19L2 pseudogene 2)
- CAPN1 (calpain 1)
- CXCL2 (C-X-C motif chemokine ligand 2)
- SIGLEC7 (sialic acid binding Ig like lectin 7)
- ADRA2A (adrenoceptor alpha 2A)
- COQ6 (coenzyme Q6, monooxygenase)
- RGS10 (regulator of G protein signaling 10)
- HUNK (hormonally up-regulated Neu-associated kinase)
- HUS1 (HUS1 checkpoint clamp component)
